Set: CPC020 A549 6H-BRD-K52522949-10.0
Species: Homo sapiens
Database: Enrichr library LINCS L1000 Chem Pert
Set type: genes differentially expressed after treatment with a drug or compound
Resource: https://clue.io/

Up-regulated or higher (105):
ABCA4, ACOX1, ADAP1, ADRA1A, AFF1, AHCYL2, AKAP17A, ALAS1, ANGEL2, AOX1, APAF1, APEH, ARHGAP11A, ARHGAP28, ARHGEF2, ARID1A, ARID4B, ASIC2, ATAD2, ATP6V0A2, ATP6V0E1, ATXN2L, BAIAP2, BAP1, BAX,
BNIP3, BTF3P11, C9ORF38, CA12, CALCRL, CCDC144A, CCKBR, CCL18, CCNA1, CCNA2, CD33, CDO1, CDS2, CEP72, CHN1, CHRDL1, COL1A1, COLGALT2, CRH, CSF2RA, CYP27A1, CYP51A1, DBH, DNAH3, DPF2,
DR1, DST, ECPAS, EHD2, EIF3J, EPOR, FAM135A, FBXO24, GHR, GSTA3, GSTZ1, H2AX, HERC6, HNRNPA3, HNRNPH2, HTR5A, IGFBP1, IGHM, IL16, IL22RA1, IMP4, IREB2, ITCH, ITPK1, KDM6A,
KIAA0319L, KIF18B, LILRB3, MAP3K4, MSX1, NAXD, NOTCH1, NPM1, NPY, NRG1, NRP1, NSUN6, NUDCD3, PAGR1, PATJ, PPIL2, PRUNE1, RETREG2, RSU1, SIRT3, SLC27A3, TAF9B, TCF20, TCP11L1, TDRD3,
TEDC2, UGDH, VCAM1, XK, ZNF586

Down-regulated or lower (117):
- AASDHPPT (aminoadipate-semialdehyde dehydrogenase-phosphopantetheinyl transferase)
- ACTR2 (actin related protein 2)
- ACTR5 (actin related protein 5)
- ADM (adrenomedullin)
- AGK (acylglycerol kinase)
- AIMP2 (aminoacyl tRNA synthetase complex interacting multifunctional protein 2)
- ALDOB (aldolase, fructose-bisphosphate B)
- ALX3 (ALX homeobox 3)
- APBB2 (amyloid beta precursor protein binding family B member 2)
- ARHGAP25 (Rho GTPase activating protein 25)
- ARID5B (AT-rich interaction domain 5B)
- ASGR1 (asialoglycoprotein receptor 1)
- ASMTL-AS1 (ASMTL antisense RNA 1)
- ATP2C1 (ATPase secretory pathway Ca2+ transporting 1)
- ATP6V1D (ATPase H+ transporting V1 subunit D)
- B3GALT1 (beta-1,3-galactosyltransferase 1)
- BAHCC1 (BAH domain and coiled-coil containing 1)
- BCR (BCR activator of RhoGEF and GTPase)
- BMP6 (bone morphogenetic protein 6)
- BNC2 (basonuclin zinc finger protein 2)
- BTBD7 (BTB domain containing 7)
- CACNA1I (calcium voltage-gated channel subunit alpha1 I)
- CACNB1 (calcium voltage-gated channel auxiliary subunit beta 1)
- CADM4 (cell adhesion molecule 4)
- CASKIN2 (CASK interacting protein 2)
- CASP3 (caspase 3)
- CCL5 (C-C motif chemokine ligand 5)
- CD81 (CD81 molecule)
- CD84 (CD84 molecule)
- CDHR1 (cadherin related family member 1)
- CDK5RAP3 (CDK5 regulatory subunit associated protein 3)
- CDKN1C (cyclin dependent kinase inhibitor 1C)
- CHD3 (chromodomain helicase DNA binding protein 3)
- CLCNKB (chloride voltage-gated channel Kb)
- CLEC4M (C-type lectin domain family 4 member M)
- CLN3 (CLN3 lysosomal/endosomal transmembrane protein, battenin)
- COL6A1 (collagen type VI alpha 1 chain)
- COL8A1 (collagen type VIII alpha 1 chain)
- CRB1 (crumbs cell polarity complex component 1)
- CSPG5 (chondroitin sulfate proteoglycan 5)
- CTNND1 (catenin delta 1)
- DAXX (death domain associated protein)
- DCAF6 (DDB1 and CUL4 associated factor 6)
- DHRS2 (dehydrogenase/reductase 2)
- DIAPH2-AS1 (DIAPH2 antisense RNA 1)
- DMAC2L (distal membrane arm assembly component 2 like)
- DOCK6 (dedicator of cytokinesis 6)
- EDA (ectodysplasin A)
- EGR4 (early growth response 4)
- EHD1 (EH domain containing 1)
- EHMT1 (euchromatic histone lysine methyltransferase 1)
- EIF1AX (eukaryotic translation initiation factor 1A X-linked)
- ELK4 (ETS transcription factor ELK4)
- EP300 (EP300 lysine acetyltransferase)
- ERAP1 (endoplasmic reticulum aminopeptidase 1)
- ERGIC3 (ERGIC and golgi 3)
- ERLIN1 (ER lipid raft associated 1)
- FBXO11 (F-box protein 11)
- FDFT1 (farnesyl-diphosphate farnesyltransferase 1)
- GHITM (growth hormone inducible transmembrane protein)
- GNA11 (G protein subunit alpha 11)
- GNPDA1 (glucosamine-6-phosphate deaminase 1)
- HHEX (hematopoietically expressed homeobox)
- HNRNPA3P1 (heterogeneous nuclear ribonucleoprotein A3 pseudogene 1)
- HYOU1 (hypoxia up-regulated 1)
- IFNA2 (interferon alpha 2)
- IFNGR1 (interferon gamma receptor 1)
- ILK (integrin linked kinase)
- ITFG2 (integrin alpha FG-GAP repeat containing 2)
- JMJD6 (jumonji domain containing 6, arginine demethylase and lysine hydroxylase)
- JPT2 (Jupiter microtubule associated homolog 2)
- KXD1 (KxDL motif containing 1)
- LRP10 (LDL receptor related protein 10)
- MAP2K3 (mitogen-activated protein kinase kinase 3)
- METRN (meteorin, glial cell differentiation regulator)
- MTCL1 (microtubule crosslinking factor 1)
- NIPSNAP1 (nipsnap homolog 1)
- NOC2L (NOC2 like nucleolar associated transcriptional repressor)
- NOSIP (nitric oxide synthase interacting protein)
- NPR2 (natriuretic peptide receptor 2)
- NQO2 (N-ribosyldihydronicotinamide:quinone dehydrogenase 2)
- NUS1P3 (NUS1 pseudogene 3)
- P3H2 (prolyl 3-hydroxylase 2)
- PLOD2 (procollagen-lysine,2-oxoglutarate 5-dioxygenase 2)
- PLP1 (proteolipid protein 1)
- PLS3 (plastin 3)
- PLSCR2 (phospholipid scramblase 2)
- PLSCR4 (phospholipid scramblase 4)
- PODXL (podocalyxin like)
- PRKAR1B (protein kinase cAMP-dependent type I regulatory subunit beta)
- PRR15L (proline rich 15 like)
- PTPRK (protein tyrosine phosphatase receptor type K)
- PUS7L (pseudouridine synthase 7 like)
- RAC2 (Rac family small GTPase 2)
- RECK (reversion inducing cysteine rich protein with kazal motifs)
- RFC2 (replication factor C subunit 2)
- RFX5 (regulatory factor X5)
- SFN (stratifin)
- SH3BP5 (SH3 domain binding protein 5)
- SLC29A1 (solute carrier family 29 member 1 (Augustine blood group))
- SLC30A10 (solute carrier family 30 member 10)
- SNHG32 (small nucleolar RNA host gene 32)
- SPINK2 (serine peptidase inhibitor Kazal type 2)
- SSTR3 (somatostatin receptor 3)
- STAT5B (signal transducer and activator of transcription 5B)
- TMCO1 (transmembrane and coiled-coil domains 1)
- TMEM258 (transmembrane protein 258)
- TMPRSS3 (transmembrane serine protease 3)
- TNFRSF4 (TNF receptor superfamily member 4)
- TP53BP1 (tumor protein p53 binding protein 1)
- TSPAN4 (tetraspanin 4)
- TUBB6 (tubulin beta 6 class V)
- UBE3C (ubiquitin protein ligase E3C)
- USP14 (ubiquitin specific peptidase 14)
- VPS28 (VPS28 subunit of ESCRT-I)
- XBP1 (X-box binding protein 1)
- ZNF821 (zinc finger protein 821)
